Gene list: Surveillance Enhancers Rack7-Histone Demethylase GSE71325 1
Species: Homo sapiens
Database: Enrichr library RNAseq Automatic GEO Signatures Human
Study: GSE71325
Set type: genes differentially expressed between conditions of a GEO RNA-seq study

Up-regulated or higher (250):
STIM2, ATOX1, FST, HLA-DQB1, BMAL1, ERO1B, PDE4B, GDE1, SPTB, LRAT, S100A16, ACSL5, CYB5R2, PAX8, PLEKHG5, RORB, SLITRK1, HLA-DRB1, SEL1L3, COL5A1, HAS3, ATP2B4, TFPI2, AKR1C2, CLCF1,
EPHA4, KRT15, ADGRF1, ISG20, HR, ABCA10, GEM, SORBS1, LTBP2, FRMD5, MYPN, AP005901.1, GDNF, PRKACB, OTULINL, HS6ST3, SLITRK6, FNTB, MAPK13, VGF, GPRC5A, TRPM3, TRAF1, COL16A1, TENT5A,
MYH15, GRIK2, MAPRE3, SOD3, FZD8, OR51B4, SULF1, SMAGP, BTG1, SYN3, RTL1, BTBD19, ANKRD1, THBS2, TENM2, SLC25A45, CIITA, ARNT2, POU3F2, VAMP8, MUC5B, HLA-DRB4, CORO2B, ALDH3A2, DOCK2,
XDH, STC1, LPCAT2, PLEKHB1, LPXN, TAFA2, CD59, GAP43, STAT6, LTBP3, SPARC, ITGB8, SLC24A3, HBEGF, ALDH3B1, ABCC3, FURIN, HLA-DMA, KCNMA1, SALL1, LYZ, SERPINA1, JAG1, MYEOV, ANPEP,
PARP4, HLA-DMB, AP1S2, ANXA2, ADAM19, FCRLA, HLA-DRA, DUSP6, NRP1, C1QTNF1, TMCC3, PPP1R1B, CDCP1, SNCG, SLC37A2, IDS, MBL2, IL1A, SERPINB8, PERP, SIRPB1, NFKB1, SERPINE2, HLA-B, ARL4C,
IGFBP3, GLDC, AC104057.1, ABCC2, ACP3, TGFBI, NMNAT2, ROBO4, HSPB8, FAM86DP, FGFRL1, NR4A2, RLBP1, CD74, LONRF2, CPE, ARHGAP26, FGF13, TBC1D19, RBPMS, OSBPL10, TAGLN3, HLA-DPA1, S100A1, HBE1,
IL24, GRAMD1B, RBM47, TCN1, FGF14, DCBLD2, CD96, MCL1, DYNLT3, CD22, ATP6V0A4, UCN2, GSAP, SPOCD1, ADGRL4, SRPX, LIF, DLG3, SERPINE1, EMP1, FUT8, SYTL2, NEFL, FHL2, ANKRD50,
PMEPA1, SSC5D, KRT80, SLC48A1, CCN2, CTSC, STX1A, VEGFC, TMEM158, FCGR2A, MRPS6, CD55, PCDH7, F11R, AMIGO2, LAMA4, LGALS3, SERPIND1, FAM3C, S100A4, TIMP3, RP11-295K3.1, SLC9A7, NIBAN1, FLT1,
S100A2, C5orf58, MC2R, PPP4R3C, PLAUR, ADGRG1, TGFA, MLLT11, PTPRE, CHST1, SULT1C2, INHBA, NEGR1, KIF6, GPAT3, ADAM23, VEPH1, ST8SIA5, TIMP1, PTHLH, RYR2, CCN3, IL7R, FXYD3, HMGA2,
SORBS2, TNFRSF12A, TRPM8, SYTL5, KIAA0040, NT5E, AREG, VLDLR, KLF10, ELMO1, AMACR, IL1RAPL1, ERRFI1, DNAH9, IL13RA2, PHLDA1, KYNU, COL6A3, CA5B, PRRX1, SH2B3, MRGPRX3, CSRP1, ITGA1, FGF12

Down-regulated or lower (250):
GPRIN1 KCND1 RPS6KA2 ICAM1 ITGA9 BEND7 LZTFL1 IFT52 NDN CNN3 DIRAS1 MIMS2 SOX11 GALC SRC PDLIM1 CECR2 PAGE2 STOM RCN3 TUBB2B AL513122.1 PLXNB1 TM9SF4 SNN
SPON2 NPM1P17 TXNIP COL8A2 PTPRD PCED1A RHOBTB3 NDRG3 MGP DHTKD1 ABI3 CYP26B1 NES ADCY1 XYLT1 STAU1 DNMT3B PDGFRB ANKRD33B ADCY9 SPSB4 MEX3A ZMYND8 TMPRSS15 ACSF2
NFATC1 TGIF2 MSI1 PDLIM3 C2CD4C MAPRE1 MEIS2 ZNF560 CERS4 BGN RXRG SRSF12 NFS1 COX7B2 SUSD2 ELOVL2 BPIFB4 CDCA7 ZNF239 TP53INP2 ANKS6 AHCY VCX3B GBGT1 FEZ1
BOC ENPP2 TUBB4A NETO2 SLC7A2 PLK2 PIANP TUB DPM1 SDC1 SLC29A4 MDK SREBF2 SOCS3 PRKX RCN1P2 DDX27 CSE1L BRSK2 LOXL4 SPIRE2 TFAP2C ZNF334 PCMTD2 DOK5
BARX1 IGFBP5 LAPTM4B PDE3A LZTS1 UCP2 SLC43A1 GFOD3P CBFA2T2 TEAD4 ABAT IDH2 LPAR3 SIRPA FKBP5 ZNF875 ZNF415 CKB FXYD1 GAREM2 ANXA1 PODXL2 A2M GDAP1 RP5-1187M17.10
NEK6 ZNF883 KIF26B STAC2 DPYSL5 ALPK2 UNC13A MYBL2 FN1 CEP250 EXTL1 NCKAP5 PALM3 CDH13 PYCR1 OBSCN LIPA KRABD2 RP1-152L7.5 PLCG1 ZIC2 ANKLE1 CADM3 BMP7 ZSCAN18
RASSF2 ARFRP1 SLC2A3 PHLPP1 B3GNT7 ZNF729 ADAMTS16 NPTX2 SYNM CDC42EP1 MTG2 ZNF343 KLF15 HHEX SIMC1 PREX1 NFATC2 TBC1D4 CEMIP IL15 MLPH P2RX5 HSPA12A PLEKHO1 LPAR1
TTI1 ADAMTSL4 ASXL1 XRN2 BEND4 STMN3 ETS2 TERT PXDN ADA SALL4 KLF9 IDH3B BRME1 STX1B ABI3BP BPIFA2 KIF21B FAM20A BCAM ZNF571 NKX2-2 SALL2 LIMD1 KRT81
GRB10 TP53I11 RTL5 PTCH1 FNDC10 SUSD5 CPNE1 MNX1 GNAO1 HPCAL4 VANGL2 WNK2 XAGE1B FXYD6 NYNRIN SHISAL1 FITM2 ALDOC LPL SCD PRIMA1 AJAP1 BMF PKNOX2 VAV3
GRIP1 EVL RTN1 SHISA2 ZNF385D GLB1L2 THRB ACSS1 DACT3 MYO5C LIFR POFUT1 NGFR BCL2L11 SLX1B MAGEA10 ADGRA2 ASAP3 RFLNB GLUL GGT7 THBS4 TMSB4X SRCIN1 PDZD2
